BRD-K54565270
Homo sapiens, Harmonizome dataset LINCS L1000 CMAP Chemical Perturbation Consensus Signatures

Set type: small molecule perturbation
Association: gene-small molecule associations by differential expression of gene following small molecule perturbation
Measurement: gene expression by L1000 assay

Increased expression (6):
VEZT CYSLTR1 NRAP TRDN TULP3 MORC4

Decreased expression (19):
RNF167, CELF3, MYL10, ADRA2B, SH3BP1, ELAVL3, TPD52, CCDC71, GP1BB, RAB3A, CRTC1, SSTR3, SLC5A6, GCK, PCDHA10, CEND1, CASR, ACSM5, GIT1
